Organism: Homo sapiens
Source: Enrichr library LINCS L1000 Chem Pert
Set type: genes differentially expressed after treatment with a drug or compound
Resource: https://clue.io/

Up-regulated or higher (95):
ABCA5 ABCF2 ADAM11 ADAMTS7 AGK AK2 AKIRIN2-AS1 AKR1A1 AMACR AMDHD2 APAF1 APOF ARHGEF17 ARMH3 ATF4 ATP2C1 BEX4 BHLHE40 BTN3A2 C11orf71 C1QB CALML3 CALML4 CALU CAPN10
CASP6 CCDC59 CCDC6 CCKBR CCL25 CCNF CCT6A CD33 CD47 CDK4 CEBPD CEP76 CHMP4A CLN5 CLN8 COL1A2 CRYZ CSTF2T CTRL CYTH2 DAP DDX31 DHX9 DUSP22 EDEM1
EHD2 ENPP1 FAM184A FAM53C FUBP1 GABRB2 GOLPH3L HIGD1A HNF4A IFI16 IGF2BP2 IKBKB KAT8 KIAA0753 KIF20A KIF2C KRT84 KYAT3 LLPH LMO4 LSM14A MAMLD1 MISP NABP1 NUDT7
PCLAF PCM1 POU5F1P4 PRCP PSPH PTK2B PTMA QKI RFC5 RTCB S100A13 SIGLEC8 SKP1 SPICE1 TAF1A TBC1D31 TCAF1 TERF2 TGM2 USB1

Down-regulated or lower (141):
- GUCY1A2 (guanylate cyclase 1 soluble subunit alpha 2)
- ATP2A3 (ATPase sarcoplasmic/endoplasmic reticulum Ca2+ transporting 3)
- CENPC (centromere protein C)
- RRS1 (regulator of ribosome synthesis 1)
- RITA1 (RBPJ interacting and tubulin associated 1)
- CTSD (cathepsin D)
- CIB2 (calcium and integrin binding family member 2)
- DLK2 (delta like non-canonical Notch ligand 2)
- DNPH1 (2'-deoxynucleoside 5'-phosphate N-hydrolase 1)
- GPR161 (G protein-coupled receptor 161)
- GABRP (gamma-aminobutyric acid type A receptor subunit pi)
- ATP6V0A1 (ATPase H+ transporting V0 subunit a1)
- CLSTN1 (calsyntenin 1)
- IDS (iduronate 2-sulfatase)
- DSG2 (desmoglein 2)
- AP1M2 (adaptor related protein complex 1 subunit mu 2)
- NUP133 (nucleoporin 133)
- CR2 (complement C3d receptor 2)
- ATXN10 (ataxin 10)
- ERAL1 (Era like 12S mitochondrial rRNA chaperone 1)
- MOG (myelin oligodendrocyte glycoprotein)
- CALM1 (calmodulin 1)
- NRG1 (neuregulin 1)
- EPHA4 (EPH receptor A4)
- SLC2A6 (solute carrier family 2 member 6)
- CYP1A1 (cytochrome P450 family 1 subfamily A member 1)
- CTBS (chitobiase)
- TRIB1 (tribbles pseudokinase 1)
- P2RY13 (purinergic receptor P2Y13)
- BRD4 (bromodomain containing 4)
- TRIM2 (tripartite motif containing 2)
- CAPN3 (calpain 3)
- BZW1 (basic leucine zipper and W2 domains 1)
- TEDC2 (tubulin epsilon and delta complex 2)
- FRMD8 (FERM domain containing 8)
- GNB5 (G protein subunit beta 5)
- EVA1B (eva-1 homolog B)
- ATRX (ATRX chromatin remodeler)
- BMAL1 (basic helix-loop-helix ARNT like 1)
- SPP1 (secreted phosphoprotein 1)
- PTK2 (protein tyrosine kinase 2)
- ITGA10 (integrin subunit alpha 10)
- MELK (maternal embryonic leucine zipper kinase)
- CCND1 (cyclin D1)
- EFNB1 (ephrin B1)
- HADHA (hydroxyacyl-CoA dehydrogenase trifunctional multienzyme complex subunit alpha)
- ADCK2 (aarF domain containing kinase 2)
- EED (embryonic ectoderm development)
- PTPRC (protein tyrosine phosphatase receptor type C)
- LHFPL6 (LHFPL tetraspan subfamily member 6)
- RRP8 (ribosomal RNA processing 8)
- CEP85 (centrosomal protein 85)
- GRN (granulin precursor)
- PTGER4 (prostaglandin E receptor 4)
- FLAD1 (flavin adenine dinucleotide synthetase 1)
- CANT1 (calcium activated nucleotidase 1)
- ELP5 (elongator acetyltransferase complex subunit 5)
- ACKR4 (atypical chemokine receptor 4)
- FAM131B (family with sequence similarity 131 member B)
- COPZ2 (coat protein complex I subunit zeta 2)
- ASRGL1 (asparaginase and isoaspartyl peptidase 1)
- ASF1A (anti-silencing function 1A histone chaperone)
- KATNA1 (katanin catalytic subunit A1)
- GAPDH (glyceraldehyde-3-phosphate dehydrogenase)
- COASY (Coenzyme A synthase)
- HFE (homeostatic iron regulator)
- GTPBP1 (GTP binding protein 1)
- IER3IP1 (immediate early response 3 interacting protein 1)
- BDH1 (3-hydroxybutyrate dehydrogenase 1)
- CACYBP (calcyclin binding protein)
- HSPH1 (heat shock protein family H (Hsp110) member 1)
- ETV5 (ETS variant transcription factor 5)
- ATF1 (activating transcription factor 1)
- PLEKHM1 (pleckstrin homology and RUN domain containing M1)
- ARPP19 (cAMP regulated phosphoprotein 19)
- COPZ1 (coat protein complex I subunit zeta 1)
- RRN3 (RNA polymerase I transcription factor RRN3)
- LBR (lamin B receptor)
- AKTIP (AKT interacting protein)
- ABCF3 (ATP binding cassette subfamily F member 3)
- BID (BH3 interacting domain death agonist)
- CD163 (CD163 molecule)
- ZKSCAN4 (zinc finger with KRAB and SCAN domains 4)
- COLGALT2 (collagen beta(1-O)galactosyltransferase 2)
- MYCBP (MYC binding protein)
- TENT4A (terminal nucleotidyltransferase 4A)
- GFI1B (growth factor independent 1B transcriptional repressor)
- CHST3 (carbohydrate sulfotransferase 3)
- AGGF1 (angiogenic factor with G-patch and FHA domains 1)
- CASK (calcium/calmodulin dependent serine protein kinase)
- ADGRB2 (adhesion G protein-coupled receptor B2)
- SNCA (synuclein alpha)
- CRY2 (cryptochrome circadian regulator 2)
- NIBAN1 (niban apoptosis regulator 1)
- GABBR1 (gamma-aminobutyric acid type B receptor subunit 1)
- CPNE6 (copine 6)
- RAB11B (RAB11B, member RAS oncogene family)
- CHMP6 (charged multivesicular body protein 6)
- POLG2 (DNA polymerase gamma 2, accessory subunit)
- HNRNPH3 (heterogeneous nuclear ribonucleoprotein H3)
- AURKA (aurora kinase A)
- LDAH (lipid droplet associated hydrolase)
- GNAQ (G protein subunit alpha q)
- PHGDH (phosphoglycerate dehydrogenase)
- SPDL1 (spindle apparatus coiled-coil protein 1)
- IGFBP1 (insulin like growth factor binding protein 1)
- DNASE2 (deoxyribonuclease 2, lysosomal)
- GPR88 (G protein-coupled receptor 88)
- FHL1 (four and a half LIM domains 1)
- KNOP1 (lysine rich nucleolar protein 1)
- H4C4 (H4 clustered histone 4)
- GHR (growth hormone receptor)
- IPO9 (importin 9)
- AMZ2 (archaelysin family metallopeptidase 2)
- NRAS (NRAS proto-oncogene, GTPase)
- TIMM9 (translocase of inner mitochondrial membrane 9)
- PAICS (phosphoribosylaminoimidazole carboxylase and phosphoribosylaminoimidazolesuccinocarboxamide synthase)
- LHCGR (luteinizing hormone/choriogonadotropin receptor)
- TMEM258 (transmembrane protein 258)
- BATF (basic leucine zipper ATF-like transcription factor)
- IKBKE (inhibitor of nuclear factor kappa B kinase subunit epsilon)
- CPD (carboxypeptidase D)
- CYP2A7P1 (cytochrome P450 family 2 subfamily A member 7 pseudogene 1)
- COPB2 (coat protein complex I subunit beta 2)
- CDC16 (cell division cycle 16)
- DPY19L2P2 (DPY19L2 pseudogene 2)
- FH (fumarate hydratase)
- CREBBP (CREB binding lysine acetyltransferase)
- DNAH17 (dynein axonemal heavy chain 17)
- CCT5 (chaperonin containing TCP1 subunit 5)
- BLTP1 (bridge-like lipid transfer protein family member 1)
- AHCYL2 (adenosylhomocysteinase like 2)
- CALR (calreticulin)
- SMYD3 (SET and MYND domain containing 3)
- EML3 (EMAP like 3)
- APC2 (APC regulator of Wnt signaling pathway 2)
- GRID2 (glutamate ionotropic receptor delta type subunit 2)
- GUK1 (guanylate kinase 1)
- CD8A (CD8 subunit alpha)
- IVD (isovaleryl-CoA dehydrogenase)
- CD320 (CD320 molecule)

Set: CPC014 PC3 24H-BRD-U33728988-10.0
